Gene list: Nafamostat (mesylate)_SW480
Species: Homo sapiens
Database: Harmonizome dataset Tahoe Therapeutics Tahoe 100M Perturbation Atlas
Description: Nafamostat (mesylate) perturbation in SW480 cell line (Tahoe Therapeutics)
Set type: drug perturbation
Association: gene-drug perturbation associations by differential expression of gene following drug perturbation
Measurement: gene expression by RNA-seq

Increased expression (100):
- HSP90AB1 (heat shock protein 90 alpha family class B member 1)
- RPL4 (ribosomal protein L4)
- AKAP9 (A-kinase anchoring protein 9)
- RBM39 (RNA binding motif protein 39)
- RPS12 (ribosomal protein S12)
- RPS2 (ribosomal protein S2)
- EEF2 (eukaryotic translation elongation factor 2)
- RPS3 (ribosomal protein S3)
- ITPR2 (inositol 1,4,5-trisphosphate receptor type 2)
- PPFIBP1 (PPFIB scaffold protein 1)
- DSPP (dentin sialophosphoprotein)
- PCBP2 (poly(rC) binding protein 2)
- HNRNPA1 (heterogeneous nuclear ribonucleoprotein A1)
- ENO1 (enolase 1)
- SET (SET nuclear proto-oncogene)
- LUC7L3 (LUC7 like 3 pre-mRNA splicing factor)
- RBM25 (RNA binding motif protein 25)
- PRRC2C (proline rich coiled-coil 2C)
- HSP90B1 (heat shock protein 90 beta family member 1)
- EGR1 (early growth response 1)
- NPM1 (nucleophosmin 1)
- NKD1 (NKD inhibitor of Wnt signaling pathway 1)
- GOLGA4 (golgin A4)
- HNRNPDL (heterogeneous nuclear ribonucleoprotein D like)
- LOC102724023 (glutamine amidotransferase class 1 domain containing 3B)
- EIF3A (eukaryotic translation initiation factor 3 subunit A)
- VMP1 (vacuole membrane protein 1)
- OGA (O-GlcNAcase)
- PCLO (piccolo presynaptic cytomatrix protein)
- PCM1 (pericentriolar material 1)
- RPS18 (ribosomal protein S18)
- EZR (ezrin)
- RPL5 (ribosomal protein L5)
- PNN (pinin, desmosome associated protein)
- EIF1 (eukaryotic translation initiation factor 1)
- SRSF11 (serine and arginine rich splicing factor 11)
- RPL26 (ribosomal protein L26)
- KTN1 (kinectin 1)
- TOP2A (DNA topoisomerase II alpha)
- ARGLU1 (arginine and glutamate rich 1)
- JUN (Jun proto-oncogene, AP-1 transcription factor subunit)
- CTNNA1 (catenin alpha 1)
- RPL18 (ribosomal protein L18)
- RPL37A (ribosomal protein L37a)
- SRRM2 (serine/arginine repetitive matrix 2)
- APLP2 (amyloid beta precursor like protein 2)
- TMF1 (TATA element modulatory factor 1)
- SREK1 (splicing regulatory glutamic acid and lysine rich protein 1)
- PTPN14 (protein tyrosine phosphatase non-receptor type 14)
- SLC1A5 (solute carrier family 1 member 5)
- TPM3 (tropomyosin 3)
- TLN1 (talin 1)
- PPP1R15A (protein phosphatase 1 regulatory subunit 15A)
- YAP1 (Yes1 associated transcriptional regulator)
- BCLAF1 (BCL2 associated transcription factor 1)
- RAD51B (RAD51 paralog B)
- ZNF148 (zinc finger protein 148)
- KIZ (kizuna centrosomal protein)
- KMT2E (lysine methyltransferase 2E (inactive))
- MYH9 (myosin heavy chain 9)
- ANP32B (acidic nuclear phosphoprotein 32 family member B)
- GBE1 (1,4-alpha-glucan branching enzyme 1)
- GIGYF2 (GRB10 interacting GYF protein 2)
- HSP90AA1 (heat shock protein 90 alpha family class A member 1)
- CTNND1 (catenin delta 1)
- RB1CC1 (RB1 inducible coiled-coil 1)
- SPTBN1 (spectrin beta, non-erythrocytic 1)
- N4BP2L2 (NEDD4 binding protein 2 like 2)
- ATF4 (activating transcription factor 4)
- SRRM1 (serine and arginine repetitive matrix 1)
- RPS17 (ribosomal protein S17)
- UACA (uveal autoantigen with coiled-coil domains and ankyrin repeats)
- RPL17-C18orf32 (RPL17-C18orf32 readthrough)
- TRIP12 (thyroid hormone receptor interactor 12)
- CEMIP2 (cell migration inducing hyaluronidase 2)
- CHD4 (chromodomain helicase DNA binding protein 4)
- FNDC3B (fibronectin type III domain containing 3B)
- EIF2S2 (eukaryotic translation initiation factor 2 subunit beta)
- SMC4 (structural maintenance of chromosomes 4)
- PRELID2 (PRELI domain containing 2)
- DNAJC5 (DnaJ heat shock protein family (Hsp40) member C5)
- BOD1L1 (biorientation of chromosomes in cell division 1 like 1)
- UBXN4 (UBX domain protein 4)
- DST (dystonin)
- SFPQ (splicing factor proline and glutamine rich)
- KDM5C (lysine demethylase 5C)
- HMGN2 (high mobility group nucleosomal binding domain 2)
- RPS6 (ribosomal protein S6)
- ATRX (ATRX chromatin remodeler)
- RPS15A (ribosomal protein S15a)
- CDC42BPA (CDC42 binding protein kinase alpha)
- RPL3 (ribosomal protein L3)
- BCL2L1 (BCL2 like 1)
- BCAS3 (BCAS3 microtubule associated cell migration factor)
- SLC2A1 (solute carrier family 2 member 1)
- DHFR (dihydrofolate reductase)
- NONO (non-POU domain containing octamer binding)
- MKI67 (marker of proliferation Ki-67)
- TOP1 (DNA topoisomerase I)
- ZNF292 (zinc finger protein 292)

Decreased expression (100):
GAPDH, TPT1, ACTG1, RPS24, ANXA2, HMGA1, KRT18, RPLP0, S100A10, KRT8, AHNAK, RPS21, RPL35A, POLR2A, RPL38, RPS25, RPL27A, FRMD5, GLG1, CDK6, ACTN4, GNB1, RPLP1, VCL, SLC5A3,
EIF4G2, RPS23, CDH13, CCND1, HSPA5, TMSB10, ESYT2, PHLDA1, LDHA, RPL8, AKAP12, RPL36A, H3-3B, VDAC1, MED13, RPS13, INTS6, GMDS, HSPH1, RPL7A, RPS15, CHCHD2, RPL19, YWHAB, COPB2,
TFRC, ITGA6, PTGES3, SF3B3, TPM4, DEK, RBMX, RAB1A, IER3, ATP5F1B, WASF2, RPL32, PGK1, RPS11, POTEF, ARF1, ANKRD10, H1-0, PIBF1, RPS10, HNRNPA2B1, MRPS6, MORF4L2, ANO1, TUBA1B,
PTMA, ZKSCAN1, PCNP, PERP, COBL, EEPD1, LGALS1, RSL1D1, MTHFD1L, PTPRN2, ASTN2, HNRNPK, KDM3A, DCBLD2, ATXN1, OSBPL3, SCD, RLIM, RLF, BTG1, BZW1, SYT1, CRK, YWHAZ, TUBB
